Gene set: Transcriptional Regulation Myt1 Myt1L GSE103790 1
Species: Homo sapiens
Database: Enrichr library RNAseq Automatic GEO Signatures Human
Study: GSE103790
Set type: genes differentially expressed between conditions of a GEO RNA-seq study

Up-regulated or higher (250):
ABCA2 ABCA3 ABCC3 ABTB3 ACAP3 ACP5 ACTA2 ADAM19 ADAMTS2 ADAMTS9 ADGRL1 ADORA1 ANO8 ANXA8 ANXA8L1 AP3B2 APBA1 APBB1 APLN APLP1 ARFGEF3 ARG2 ARHGAP36 ARMCX2 ARNT2
ATL1 ATP1A3 ATP1B1 ATP6V0A1 ATP6V0E2 B4GALNT1 BAHD1 BBLN BEX1 BICDL1 BSCL2 C14orf132 C1QTNF1 CALCB CD24 CELSR2 CEMIP CEND1 CERS6 CFAP119 CH507-9B2.1 CHL1 CHRNA9 CLIP3 CLSTN3
CLU COL5A1 CORO1A CPE CRIP2 CTNND2 CYFIP2 CYP2S1 DBN1 DCLK1 DEDD2 DHCR24 DIRAS3 DLX3 DLX5 DMKN DNAJB2 DNAJC6 DNM1 DPF1 DRAXIN DTX4 DUSP4 DYNC1I1 ECM1
ELAPOR1 ELAPOR2 EMILIN2 EPB41L1 EVI5L FAIM2 FAM171B FAM89B FAT2 FBXO32 FGD3 FGF5 FIBCD1 FLG FSCN1 GABARAPL1 GABRQ GAP43 GATM GDI1 GOLGA7B GPAM GPRASP2 GPRIN3 GUCY1A1
GUCY1B1 HMOX1 HSPA12A HSPA1B HTRA1 ICAM5 ICOSLG IGFBP4 IGFBP5 IL1B ISLR2 ITGAX KCNA2 KCNC4 KIAA0930 KIF21A KIF26B KIF3C KIF5A KIF5C KRT27 KRT75 L1CAM LBH LONRF2
LRCH2 LRFN4 LYPD1 MAP1A MAP2 MAP6 MAPK8IP1 MARCKSL1 MARK1 MAST1 MCAM MCF2L MDGA1 MFSD6 MLLT11 MMP15 MPP2 MSX2 MT1X NCAM1 NDRG4 NES NMB NOS1 NPDC1
NTS OLFML3 OSBP2 P4HTM PALM2AKAP2 PARM1 PCBP4 PCDH1 PCDH10 PCDH7 PCLO PCSK1 PCYT1B PDE4A PDZD7 PGF PHLDA3 PIANP PLD3 PLEKHG4B PLPPR4 PLXNA2 PNOC PODXL PPP1R14C
PPP2R2B PRKACA PTGS1 PTMS PXDN RASD2 RCAN2 REEP2 RHBDD2 RIMS3 RNF112 RNF187 ROM1 RP5-1022E24.6 RPS6KA1 RPS6KL1 RRAGD RTN1 SAMD11 SAMD14 SAMHD1 SAPCD2 SCARB1 SCN3A SCN9A
SEMA6D SERPINA1 SEZ6L2 SH3PXD2A SLC43A2 SLC48A1 SLC7A8 SLIT3 SNCA SOD3 SORBS1 SOST SP6 SPOCK1 SPTAN1 SSBP3 ST8SIA5 STAC2 STRA6 STXBP1 SV2A SYNGR2 SYP SYT11 SYT13
TAGLN3 TAP1 TBX3 TCTA THBS1 THBS3 TIMP4 TMEM100 TMEM132A TMEM178B TMOD2 TNS1 TP53INP2 TPST1 TSPAN7 TSPYL2 TUBA1A TUBB2A TUBB3 UNC5B VAT1L VGF WARS1 ZNF219 ZNF703

Down-regulated or lower (250):
ABCC2, ABCC9, ABI3BP, ABL2, AC013461.1, ACSL4, ADAM9, ADAMTS12, ADAMTS5, ADAMTSL1, ADGRA3, ADORA2B, AHR, AJUBA, AKAP13, AKR1B1, ALCAM, ANKRD13A, ANTXR2, ANXA1, AOX1, AQP9, ARHGAP18, ARID5B, ARMC9,
ARSJ, ASPH, AXL, BACE2, BAZ1A, BCAP29, BCL2L12, BDH2, BNC2, C1R, CA12, CALU, CARD6, CASP8, CCDC50, CCDC80, CCN1, CCND1, CCR1, CD109, CDC42EP3, CHI3L1, CNN3, COL13A1, COL1A2,
COL5A2, COL8A1, CPA4, CPED1, CREB3L2, CRIM1, CSF3, CTNNAL1, CTSC, CTSS, CUL4B, CYBRD1, DAB2, DDX54, DENND5A, DIAPH3, DIO2, DLC1, DLG1, DOCK7, DSE, DSG2, DTNA, DUSP6, E2F7,
EDIL3, ELF1, ELK3, ELL2, ELOVL6, EML1, EMP1, EMP3, EPHA2, ERAP2, ERBIN, ETV1, EVI2A, FAM3C, FBN1, FGF2, FGFRL1, FN1, FRMD6, FSTL1, GALM, GALNT5, GALNT7, GBP2, GDF5,
GINS4, GJA1, GLIPR1, GLIS3, GNG12, GPX8, GREM1, H2BC12, HERC4, HMG20B, HMGA1, HMGA2, HOMER3, HSDL2, HSPG2, HYCC1, IFI44L, IGF2BP3, IGFBP1, IL13RA2, IL7R, INKA2, INPP4B, ITPRIP, KCNQ3,
KDELR3, KYNU, LAMA2, LAMB2, LAMC1, LGR4, LIMA1, LPAR1, LTBP1, MAGT1, MAP7D3, MCTP1, MCTP2, MDFIC, MID1IP1, MILR1, MITF, MMP3, MOXD1, MRC2, MYOF, MYT1L, NABP1, NAMPT, NBPF14,
NBPF19, NCEH1, NEDD4, NEGR1, NEK6, NEXN, NID2, NPC1, NRG1, NT5E, OLFML2B, OTUD7B, P4HA1, PALM2AKAP2, PALMD, PAQR5, PARD3, PBXIP1, PCDH9, PDCD1LG2, PDE5A, PDPN, PLK2, PLOD2, PLS3,
PON2, PORCN, PPFIBP1, PRDM8, PREX1, PRKD3, PRRX1, PTPN22, PTPRG, PTPRK, PYGL, RAB27B, RAB29, RASSF8, RBPMS, ROS1, SAMD9L, SAT1, SDCBP, SEMA3C, SEPTIN10, SERPINB7, SERPINE1, SGMS2, SH3D19,
SIGLEC15, SIX5, SLC16A2, SLC35D1, SLC38A2, SLC39A8, SLC7A11, SMOC1, SMURF2, SNTB1, SOAT1, SOCS3, SP140, SPARC, SPRY2, SPTLC3, SRGN, STEAP1, STK17B, STOM, SUCLG2, SVEP1, SYNC, TFPI, TFPI2,
TGFB2, TGFBR2, TM4SF1, TMEM63A, TMEM98, TNC, TNFRSF10D, TPBG, TRABD2A, TRIM38, TRIP6, TTC23, UACA, UBASH3B, UGCG, USP53, UTRN, VCAN, VGLL3, WDFY1, WIPF1, WWTR1, YAP1, YBX3, ZNF175
